Gene set: LJP007 MCF7 24H-INK-128-0.12
Species: Homo sapiens
Database: Enrichr library LINCS L1000 Chem Pert
Set type: genes differentially expressed after treatment with a drug or compound
Resource: https://clue.io/

Up-regulated or higher (144):
S100A14 H2AC25 CFTR APOD MBTPS1 TRIM33 PALLD MYC ERBB4 FHL2 OLFM4 NBR1 TBX3 LUM RNASE6 TACSTD2 GOLGA8A NEDD9 AGR2 TFAP2B TGM2 IDS GALNT7 FOXO3 ALCAM
SH3YL1 TNFSF10 SAMD4A RAP1GAP KLF13 IFITM1 FBP1 MMP7 CCNB1IP1 SAT1 SCUBE2 CHGB STC2 PAPSS2 CDK5RAP3 RNF44 LETMD1 PDCD4 LXN NEBL H1-2 MTA1 GATA3 H1-0 SNHG32
ZMYM2 DRAM1 QPCT N4BP2L2 PERP POLR1D TMPRSS2 EIF4B ABCG1 MLPH VCAN IRS2 CDK19 CD9 CCN2 DSP MAPT NOP53 NRIP1 WIPI1 PIK3IP1 TPP1 SLC39A6 HBP1 SMAD3
TP53 DKK3 ALDH1A1 DNAJC12 CEACAM6 PPL MXI1 ABCC3 CDC50B PLCB4 CD44 TRIM8 ZFP36L2 MYO6 ERBB2 DCN SQSTM1 ANXA3 ZBTB18 SPINK2 ERBB3 IGBP1 PCMTD2 DACH1 TBC1D9
MMP12 CCNG2 ASPN RAI2 DEPTOR ZNF91 IGFBP7 YPEL5 MEIS1 POLD4 H2AC6 ITGB5 GRN DAAM1 WDR45 HEXB PDZD8 SERPINB1 QARS AMIGO2 MAP7 ZKSCAN1 KRT19 MTUS1 TRAF5
BNIP3L TSPAN4 CRISP3 ST6GALNAC2 GPRC5A IRS1 INPP4B CCDC92 SCGB2A1 NAV2 SPATA20 CYP1B1 CAMLG SEMA3C CELF2 ZNF185 FOXO4 SORL1 CD55

Down-regulated or lower (106):
MAGEA12, SPINK1, SST, DLK1, GNB1, POLE2, LAPTM4B, PDLIM1, PHGDH, PSRC1, SLC7A5, S100A8, ACOT7, RGS4, NAV3, RAB5C, HEY1, CORO1A, ITGAE, SRSF3, CIT, COXFA4L2, MYBL1, IMPA2, GALNT14,
HAPLN1, MAGEA3, CDK1, TAGLN2, SLC25A14, TMSB15A, SKP2, MAGEA6, BCHE, RBP1, UBE2S, NES, CCL20, CDC6, POU4F1, HSPB8, SLPI, BIRC5, FKBP1A, COPS7A, HSPD1, VDAC3, CHORDC1, PSMC3, FEN1,
GPM6B, GRWD1, JPT1, RCAN1, ITM2A, PBK, ADISSP, HOXC10, C3, MEF2C, ENO1, GATM, ARPC5L, ID3, TCTN1, NETO2, NQO1, SHC1, SPINK5, CX3CR1, AGT, APOB, SERPINE2, TUBA4A, LDB2,
CDC20, DOK5, ISOC1, SCG5, ZWINT, SCRG1, YWHAB, BAG2, NTRK2, DTL, COL6A2, CBR1, SHCBP1, CA2, POLR2E, PEA15, LMO4, CCNE2, DUSP22, GINS2, FABP7, HMGCS1, PLK1, AKR1B10, H2AZ1,
MCAM, SERPINA1, S100A9, ATAD2, MYBL2, CDKN3
